# Rna Sequencing Mtc Mtn GSE128153 1

Organism: Mus musculus
Source: Enrichr library RNAseq Automatic GEO Signatures Mouse
Set type: genes differentially expressed between conditions of a GEO RNA-seq study

Up-regulated or higher (250):
4833420G17Rik, Abca1, Acadl, Acta2, Adamts2, Adgrf5, Adgrl2, Adgrl3, Ahcy, Akr1c14, Akr1c19, Akr1e1, Akt3, Amdhd2, Ank3, Ano6, Anxa11, Apbb1, Apoe, Arb2a, Arhgap18, Arhgap28, Arhgef26, Arhgef3, Atp11a,
Atp6v0e2, B3galnt1, Bbs1, Bgn, C1qtnf6, Calml4, Caml, Cbx3-ps6, Ccnh, Cd59a, Cdk5rap1, Cdkn2a, Cep112, Cetn3, Cfap53, Chdh, Chst15, Clcn2, Cldn6, Cnn3, Cplx2, Cracdl, Creb3, Cst3, Cstpp1,
Cul9, Cwc27, Cybb, Cyp4v3, Dact2, Ddc, Dek, Depdc7, Dmrta2, Dnaaf9, Drc1, Dsc2, Dync2li1, Dynlt1-ps1, Ece1, Eeig2, Eif3j1, Eif5a2, Elovl7, Eno1b, Erap1, Erlin1, Exoc3, Fam13a, Fam32a,
Fbln1, Fgfr4, Fggy, Fkbp1a, Foxf2, Fstl1, Ftl1, Galnt18, Gca, Gcnt1, Gdi2, Ginm1, Gk, Gkn1, Gm14399, Gm14419, Gm14434, Gm2004, Gm20426, Gm20716, Gm26992, Gm3604, Gm4202, Gm6969, Gm9531,
Gm9762, Gnao1, Gng12, Gpd1l, Gprin3, Gsap, Gtf2h2, H60b, H6pd, Hcar1, Hdx, Herc6, Hexb, Hs3st5, Htatip2, Hyi, Il1rl2, Itih5, Jcad, Jmjd7, Kcnab1, Kcns3, Mpp1, Klhl13, Ldhb,
Lefty1, Lgals8, Lipa, Lrch2, Lrrn1, Lyst, Malrd1, Maoa, Marcksl1-ps4, Mmp14, Morn4, Mpp7, Mrps6, Mtmr11, Mtus2, Mxra7, Myl12b, Mylip, Myof, Ncoa4-ps, Nedd9, Nim1k, Nqo1, Nqo2, Nrn1,
Oxct1, Parp3, Pcdhga11, Pcdhga5, Pced1b, Peg12, Pkhd1, Pla2g7, Plcl2, Ppt1, Praf2, Prkar1b, Prkd1, Pros1, Prpf38a, Ptdss1, Pttg1, Pxk, Rab31, Rab36, Rab8b, Raet1d, Rasal1, Rbbp9, Rbl1,
Rbms3, Reps2, Rexo2, Rgs4, Rin2, Rnf125, Rnf128, Rnf144b, Ror2, Rps3a1, Rragb, Rsph9, Rtraf, Sall2, Scn2a, Sdha, Selenom, Sema3d, Serinc5, Serpinb1a, Sestd1, Sgcb, Sh3bgrl, Shank2, Shisa6,
Slc12a6, Slc16a9, Slc1a2, Slc36a4, Slc38a1, Slc43a2, Slc5a3, Slc71a2, Snx10, Sort1, Sox5, Sox6, Spin1, Spon2, Srek1ip1, Sri, St8sia4, Stk17b, Syt11, Tbca, Tbce, Tbx15, Tceal1, Tceal8, Tgfb1i1,
Tma7, Tmeff2, Tmem132b, Tmem167, Tmem237, Tmem82, Tmem86a, Tmx4, Tnfsf15, Trim23, Tubb5, Uevld, Uqcrb, Usp11, Vmn1r51, Vmn1r53, Vps41, Wdr41, Xrcc4, Zeb1, Zfp65, Zfp677, Zfp738, Zfp825, Zmynd8

Down-regulated or lower (250):
Ccdc71l Mcrip1 Lemd2 Dyrk2 R3hdm4 Arhgap27 Fbxw4 Ciapin1 Sack1g Vash2 Nxn Zfp777 Cnnm3 Eif2s3y Nr2f6 Lonrf1 Mvd Cdc34 Ybx3 Gm6394 Ankrd13b Fdps Loxl4 Itpripl2 Gm11868
Map2k2 Znf41-ps Fam117b Lrig1 Smurf2 B4galnt4 Zfp628 Rnf217 Mcl1 Taf4 Upk1a Uts2 Sfpq Idi1 Adamts14 Brpf1 Pcdhb21 Ppp2r5a AI661453 Ube2o Frrs1 Zfp991 Tdg-ps2 Hcn2 Tbc1d10b
Csnk2a2 Fasn Pnrc1 Pcdhb22 Tm7sf2 Irx5 Tsc22d2 Raver1 Ppbp Shf Dohh Dnm2 Mbd2 Tescl Csnk1g2 Samd1 Sox4 Rps3a2 Atg9b Egln1 Fads2 Gm10642 Cdk13 Atxn2l Rdh10
Gas2l1 Rbm15b Plpp2 Eeig1 H2aj Msln Map7 Gm13241 Abhd17c Atg9a Pbp2 RP24-229E19.1 Vstm5 Fbxl14 Ftl1-ps2 Phlpp1 Zfc3h1 Mif Klf4 Gm13230 B4galt3 Ddit4 Gm9830 Apba3 Gm3650
Naf1 Afg3l2 Eef2 Atp6-ps Hs6st1 Epop Ado Nell2 Pawr Trim33 Rps3a3 Snrpn Irx3 Phf21b Fbxl17 Traf4 Rbbp6 Pias4 Mib1 Hk2 Ftl2-ps Phlda2 Scrib Marchf9 Pla2g6
Wdr26 Midn Fkrp Rcor2 Bbc3 Irf2bp1 H2-K1 Lpin1 Slc15a2 Smagp Adam3 Acsbg1 Dhrsx Alkbh5 Mex3b Chsy3 Gm12164 Maz Ngef Cbx4 Gm8210 Unc5b Ccdc85c Zbtb18 Otud1
Cyp51 Thop1 Ahcyl Msl2 Scarf2 Sack1h Gm26571 Mapkapk2 Socs7 Adgra2 Muc4 Caskin2 Kctd2 Zxda Siah2 Cdkn2b Mex3d Rpl15-ps6 Acbd6 Arid1a Sco2 Macroh2a2 Gm11478 Dmwd Zfp992
Cd53 H1f0 Igsf23 P4ha2 Htr6 Fdft1 Zc3h12a Fmnl1 Clec2f Adm2 Gm12895 Lemd3 Rnpepl1 Pcdhb15 Sbk1 Pgap6 Rpl27 Ier5l Shc2 Gm8797 Uty Gm6311 Eid2 Chsy1 Gm10709
Larp1b Ldlr Sowahb Gm12896 Wnt7b Scx Ddx3y C1galt1 Sap30l Nrtn Tmem259 Kdm5d Irf2bpl Ftl1-ps1 Msl1 Rpl15-ps2 Slc45a3 Ncor2 Grin2d Tcf3 Rnf126 Sqle Wtip Iqsec1 Plaur
Erf Tmem238 Sigirr Klrg2 Zic5 RP23-402O17.1 Slc35e4 Cyth2 Insm1 Ackr3 Insyn1 Irx3os Gm4149 Cd1d2 Wnt7a Ranbp9 Foxa1 Tdg-ps Irf2bp2 Phlda1 Hsd17b7 Rin1 Herpud2 Gm13841 Kif21a

Study: GSE128153
